HIPK1
Homo sapiens, Harmonizome dataset CM4AI KOLF21J CRISPRi Gene Perturbation Atlas

homeodomain interacting protein kinase 1. The protein encoded by this gene belongs to the Ser/Thr family of protein kinases and HIPK subfamily. It phosphorylates homeodomain transcription factors and may also function as a co-repressor for homeodomain transcription factors. Alternative splicing results in four transcript variants encoding four distinct isoforms. [provided by RefSeq, Jul 2008] (NCBI Entrez Gene Database, 204851)

Set type: gene perturbation
Association: gene-gene perturbation associations by differential expression of gene A following perturbation of gene B
Measurement: gene expression by RNA-seq

Increased expression (268):
PKP1, BRINP2, SUSD2, CXCL2, BHLHE40, ZNF556, C2orf80, FSCN3, MS4A15, TMEM217, LCN10, CA13, KHDC3L, SERF1B, KCNRG, IL5RA, ZBTB42, OR2AG1, GJB2, KCNJ9, COL8A2, LRG1, ASB14, FNDC7, GABRA4,
PBOV1, MYCT1, MAGED4, CCDC38, S100A2, SLC10A6, KRTAP5-9, PLA2G10, CNDP1, LEP, PCDHGA12, PODN, GRM5, HIGD1C, WFDC13, ADAMTS18, RDH16, SLC22A4, SLC22A6, LRRC63, HBM, NCCRP1, IL2RB, CLEC14A, VCX,
REM2, HMX2, ETV7, TNFSF4, MYOM3, ABCA2, IRX4, FAM240A, KRT80, FMOD, MUSTN1, TMPRSS5, PROX2, MIOS, LY6H, ARMCX5-GPRASP2, ABCA8, LEKR1, PRDM7, PRG3, MYH2, AANAT, C17orf114, CIMAP1B, PNMA8C,
RHEX, TENT5D, RNF227, PLPP4, VEGFD, LOC112694756, SMIM36, ATP5MJ, GNGT2, CFAP52, ASIC3, PABPC1L2A, PCDHA7, PROC, SLC22A14, P2RY8, TSSK4, UPK3B, RASL10A, NOTO, GRHL3, SLC6A1, SLC5A8, FAM167B, CLDN5,
TEX101, OOSP1, ALG10B, TACR2, INSRR, ESR1, MYH13, TPTE, S1PR1, TMEM236, VMA21, ACMSD, TRIM63, NANOS2, SCGB2A1, ARR3, CXCR4, CXCR6, PKHD1L1, GET4, NOX3, ERICH6B, INHA, GOLGA6C, HPX,
CD52, GABRB1, DNAH10, HSPB2, SULT2B1, GNG8, ARIH2, C22orf15, EBF2, IL17REL, FNDC5, GNA15, GAGE10, GRIN1, TCP11X1, CD248, CYS1, NXF2B, KCTD19, KRTAP3-1, TSPAN16, GPR142, SERPINB3, PLA2G2C, MEIS1,
LAMB3, ZPBP, SLC36A2, PFN4, TMPPE, PCDHGA7, DHH, ZFP91, RELN, ASTL, ITGA10, NT5DC4, SMIM17, C7orf33, MAGED4B, IFI35, LRRC26, SULT1C4, PPY, DGAT2, FGF16, TGM6, DEFB134, ASCL3, POU3F2,
C2CD2L, SHISA3, KCTD7, GRIK4, AMDHD1, PPP1R3C, ICAM5, LCP2, APOL1, LRRC74A, CORIN, SYTL4, KCNJ12, ASCL2, TAF4, ACSM1, CACNG3, NRG2, NAP1L5, TMPRSS12, ANKRD33, SPINT4, KCNH1, NUTM2A, LRRC38,
ABCA10, FOXP3, OSBPL11, SORBS3, FAM241B, TARS1, CRYBG2, KREMEN2, DBT, TBCD, TRIM4, FOXO6, FAXDC2, ZNF365, HLX, CEND1, SDR39U1, COX6A1, COL4A1, AGGF1, RFX3, ZSCAN2, SLC2A3, PSMD1, POLI,
TMEM98, ZPR1, FXR1, SF3B1, DERL2, PPM1A, ZNF41, DUSP18, CCDC57, VPS37A, SPON1, PARP4, LZTS1, MARCHF5, DYRK2, KLF6, PLSCR4, PANK1, PARP12, RNPC3, SKA3, PIGQ, PNPLA2, ZSCAN32, TMEM65,
ZNF45, RHOV, DNAJC21, ZNF770, CLDND2, CIMAP3, HEATR4, MED13L, CRYBG3, MND1, COQ3, ST3GAL5, CELSR1, PHC3, PALB2, ARHGAP39, HACL2, C19orf81

Decreased expression (157):
CHST6, APOM, LRRC45, GCK, ZNF234, CA2, LRFN3, CST3, GEMIN5, RFX4, PLXDC1, FAM8A1, FAS, HDIP1, TRMT10C, MRPL48, CFL1, SPR, TMC5, EIF1AD, CLMN, NLRX1, PIP5KL1, ECD, PDK2,
NCKAP5, ADSS1, GADD45B, GTF2IRD2, FOXB1, B3GAT1, EHBP1, AGPAT1, SAP130, SERP2, BAZ2A, ZNF598, NPIPA1, ALMS1, AK2, KIF21A, FAM168B, ENOX2, GADL1, MMP28, BRICD5, EIF3M, TRPV1, HUWE1, PTGER3,
OTOG, ZFP57, CARD10, FGF23, NOXA1, RASD1, SDCBP2, SPRR2F, BCAN, HTRA1, ZNF524, VXN, CCNP, SCN7A, PDE1B, IAPP, FAM3B, MICAL3, ATP13A4, PCDHA1, SNX22, ARF3, GGACT, ZNF575, TLR5,
LINC02762, GRIN2C, PROM2, CBR3, DNAJB7, TEKT3, FIBIN, TRIM58, ZNF540, FAM222A, MAMDC4, KCNJ13, NIM1K, CACFD1, ABCA12, AK1, TNN, DKKL1, GRIN3A, VSTM5, PACRG, RAMP3, MIXL1, CAMK1G, PDE11A,
ZNF804A, FAM76B, SPON2, NAT1, EFEMP2, RSPH1, UNC5A, AVL9, CCDC110, CUL7, MTMR12, NMI, PDE2A, MDH1B, HS3ST4, PLS1, CLPSL2, SSBP2, CFAP36, LEO1, THAP9, FGFBP3, TRPM3, GLS2, RFK,
CLIP1, HAPLN4, AP1S2, CCDC85C, PHF6, SLC25A46, ZNF688, HAUS1, ZBTB49, AKR1C3, ZNF578, RERG, H2BC21, TMEM192, LRP3, H3C6, ADAMTS7, ADCY6, SLC51A, SULT4A1, SACS, DENND3, AMPD3, NFATC3, ADAT2,
MCTP1, FANCL, CACNB2, CELF2, SYPL2, CCDC81, DORIP1
